Organism: Homo sapiens
Source: Harmonizome dataset CM4AI KOLF21J CRISPRi Gene Perturbation Atlas
Set type: gene perturbation
Association: gene-gene perturbation associations by differential expression of gene A following perturbation of gene B
Measurement: gene expression by RNA-seq

Increased expression (237):
PIGZ NUTM2F PMP22 PTPN22 PPEF1 PTX3 CTSS RASGRP3 LMNTD2 PGLYRP1 CELA2A CCR6 MAMDC4 PCDHA1 AQP4 IYD ESR1 KANK4 WFDC1 CREG2 MYZAP CFAP70 ABCA6 BHLHA15 THSD8
SHBG C9orf43 WNT8A CCDC38 XAF1 ADGRE3 GPR55 SLC46A2 MUC22 HTR6 DLX4 SLC6A18 FGD2 HLF NMNAT2 TMPRSS11D SIX6 ATOH1 BSND RGPD3 ADRB2 EPPIN ECEL1 TBX15 RASSF10
MFAP4 OPRL1 RSPO3 SLC23A3 CX3CL1 CACNG1 WDTC1 TMEM45B BSX CA9 CD14 SLC39A4 HCRTR2 LILRB3 TMEM278 PNLIPRP2 CXCL13 STMN4 FIMP1 MUSTN1 APOBEC3H TMPRSS7 BDKRB1 PELI1 GBP2
PTH1R GUCY1A1 EPCIP SPMIP3 IHO1 H2BC3 SPACDR CCDC187 MINAR2 MAB21L4 EEF1AKMT3 XKR3 ZNF441 TMCO2 CKB AXDND1 OR7C1 OVOL1 PTPRB PCDHA3 FOXD1 OR2A5 NHLRC4 TLR2 KCNT1
TSPAN1 MAGIX ABO TRPA1 GPR84 UTS2 SBSN TMEM179 SLC12A1 FPR3 MYL3 RAB40A JSRP1 IGFALS TREH CAGE1 URAD IL1A ZNF841 CFAP47 SPATA9 ARL13A SMIM23 NANOGNB OXGR1
EDN2 CSTA PIH1D2 AQP8 NOTCH4 HHLA2 RETNLB PABPC4L CXCR6 SLC17A8 GLRB AMH NAT1 GPR146 KLHDC1 KCNA1 FAM151A CNR2 CLEC18B CNGB1 GCNT3 GCNT7 NKX6-1 RBBP8NL TP63
IP6K3 OTOP2 PRTN3 HIGD2B PGR HSD11B1 RGS4 SH2D1B ANAPC2 LY6G6C APLNR LRRC36 TOPAZ1 TMIGD3 AOC1 ANKRD31 SIAE DDX56 ADAM20 SDSL AGBL4 CD86 DAND5 CHAD HSPB9
CHRFAM7A MFSD6L FAM181B TPPP CTF1 DEFB105A STAP1 FAM161B WAS FXYD2 PCDHGA12 TBPL2 KIF19 KIF12 CETP MLEC RBM42 IRF8 KLHL34 SAG LDHAL6A PAQR6 FAM50B VSTM4 GABRA2
DPH5 S1PR5 KLHL31 HOOK3 ISG20 CCNP IFI27L2 COCH RBM4B PCDHB3 PAFAH1B3 ZC3H4 ANP32B DESI1 SF3A1 H2AZ2 YLPM1 BSG GUK1 ATP8B1 TMEM107 SGPL1 TXNRD1 TWNK CLHC1
CLIC1 GTF2E2 NUCKS1 TOLLIP ENDOG PDLIM7 RBBP4 EFCAB14 PSENEN ARHGAP31 PXN CCDC34

Decreased expression (95):
IDNK, REEP2, FOXJ1, NPIPA2, MMP28, DNAAF3, MYL5, NPB, LINC02983, LOC124904542, RBP2, DCST2, IL17D, GRIP1, SULT1C4, IGSF11, B3GALT2, GCKR, SIRT4, H2BC17, CFAP157, KASH5, CFAP418, MMP24OS, ADPRH,
DYM, WSCD2, TMEM229B, SPOCK2, NPPC, PTGES, CYTIP, C1orf115, SERPINE1, KCTD11, ZNF534, FICD, SCUBE3, IGSF6, FBXO43, LEO1, RRH, CYS1, ARG1, BMX, CA5A, RGS2, ART4, CBFA2T3, TRAPPC2L,
ADGRF3, TBKBP1, FAM53A, FOXP2, MOG, CHRNA3, NUP42, PTGR1, DDIT4L, SPATA1, ZMIZ1, RAB38, CAV2, SPTB, KCNJ12, NAA16, RFX3, INTS15, ACAD8, LNPK, LIPI, CCDC142, SHPRH, NR1H3, CTBP2,
TWSG1, RBM43, PVALB, BOLA2B, VAV3, ANXA2, FGD3, ZNF442, RFESD, NOXRED1, C21orf58, UBE3A, RPAP1, MYLIP, AFF2, AMZ2, GPX1, ATP11B, CASP8AP2, SPTY2D1

Set: CENPH
centromere protein H. Centromere and kinetochore proteins play a critical role in centromere structure, kinetochore formation, and sister chromatid separation. The protein encoded by this gene colocalizes with inner kinetochore plate proteins CENP-A and CENP-C in both interphase and metaphase. It localizes outside of centromeric heterochromatin, where CENP-B is localized, and inside the kinetochore corona, where CENP-E is localized during prometaphase. It is thought that this protein can bind to itself, as well as to CENP-A, CENP-B or CENP-C. Multimers of the protein localize constitutively to the inner kinetochore plate and play an important role in the organization and function of the active centromere-kinetochore complex. [provided by RefSeq, Jul 2008] (NCBI Entrez Gene Database, 64946)
